Organism: Homo sapiens
Source: Harmonizome dataset CM4AI KOLF21J CRISPRi Gene Perturbation Atlas
Set type: gene perturbation
Association: gene-gene perturbation associations by differential expression of gene A following perturbation of gene B
Measurement: gene expression by RNA-seq

Increased expression (223):
IDUA, ZNF98, THTPA, CCL27, ABHD1, DEFB134, RNF222, ASAH2, NAA11, CACNA1F, ANKRD30A, RAPSN, GSG1, SLC22A6, PRDM1, ACSM1, ADGRD1, LOC124906010, IFI35, PFKFB1, DNAAF8, ZNF687, HEATR9, GARIN3, UGT1A8,
TNNI1, WNT3A, GJB3, H2BW2, CCDC197, CABCOCO1, GNLY, MS4A4E, GPR55, CFAP141, CPLANE2, ACTG2, PAX8, GPR52, AWAT1, OLIG1, EFNA1, MUSK, TRIM40, SHH, LONRF2, S100A1, PNOC, CIMAP1D, NPIPA3,
NPIPA8, C1orf146, PTGER2, LOC112694756, SSTR3, CFAP73, UNC45B, C11orf87, SPRR1B, TRPV6, SERTM2, LOC124902436, DEFB109B, NUAK2, PTH1R, GATA4, ABCB11, FGFBP2, C7, C9, PIWIL3, LSP1, ESR1, KCND3, SELL,
OR51M1, RAG2, MYH6, SPI1, DNAAF1, FIMP1, ZSCAN30, SAG, TTR, SLC9A2, MIP, ATP13A5, FABP9, HNF4A, SRL, FAM187B, MYBPHL, ASB15, SLC5A1, NKX2-6, KLHL33, PTPRC, GMCL2, TLR8, SCRT2,
CBLN3, OLAH, CD48, DAO, TRIM67, VTN, HBZ, EBF3, CLEC4C, CBX6, PSKH2, MAB21L3, POU2AF1, TBXA2R, CRHR1, LMOD3, TREH, TDRD15, SLC6A17, CLC, DQX1, CXCR4, S100Z, CPSF4L, MKRN3,
GOLGA6D, WFDC9, LYL1, VWA7, SEC14L3, KCNA5, ITGAL, ESPNL, ADCY4, C22orf31, RIIAD1, GALNTL5, GSDMC, POU4F1, ERVV-2, HIGD2B, DHH, P2RX6, P2RX1, PCDHA11, ZC3H11D, HLA-DQA1, FCRL1, DLX3, ART1,
TBPL2, NEURL1B, CYP2C19, HRG, GALP, CGA, PSMA8, CD34, ANKRD30B, SPNS3, PADI1, OR6B1, PSTPIP1, TMEM88, PRAM1, PRSS51, NACA2, PTGS1, ALAS2, GAD1, NWD1, HTR2A, POPDC2, PRSS57, STAC3,
STAC2, SSUH2, TMEM100, DRD2, EZH2, XRCC2, DYM, FGF8, FRMPD3, TMEM175, PANK2, SH2D7, ZNF350, HYCC1, SCRN1, OVCH2, LOC122526780, DUSP29, COL25A1, TCP11L2, STAT1, PSKH1, SPDYE2, NBEAL1, PCCA,
EFCAB9, EML5, RAB3GAP2, TNFSF12, ZNF789, PTGES2, MARCHF11, MRFAP1, ZC3H3, BLOC1S5, DHX35, GOLGA7, COL4A1, DMAC2L, RPS26, GK, WBP2, APEH, AIF1L, ARL9, TXNDC16, CACNG8, TLNRD1

Decreased expression (106):
ENO3, STUM, TUBA8, TDRD1, SURF1, AOAH, NRBP2, C1QTNF7, C1orf226, ZNF629, MYOM1, ARPC1A, PROSER1, MDH1, HEATR5B, RTTN, ATP8B2, SP140L, INTS10, CTBP1, TM4SF1, LRRC61, PTGDS, B3GNT4, DNAH2,
TRIM47, ATP1A4, SLCO1C1, GCOM1, PRSS36, RGPD1, CD200R1L, CST1, FNDC11, CD200R1, TCF24, KLK4, EGR2, AMBP, CHI3L2, MEP1B, POF1B, NPPC, ETV3L, MAP3K6, MAP3K19, NIPAL4, FIS1, TMEM178A, DIMT1,
RBMS1, GRIN2C, DNAL4, MGAT3, SLC35E1, ESRRA, SAR1B, CYC1, TBC1D4, STARD3, CCDC6, PRPF3, NDUFB2, NANOGP8, ZNF717, GET1, NUCB1, ITCH, ELP2, STOM, SMOC2, PELI3, ACSL4, HAUS5, DACH1,
IL6ST-DT, BMP4, EFEMP2, ARSA, SERTAD4, PHETA1, AKIP1, KNTC1, PTS, SNX22, HSD3B7, NOTCH2NLA, SPTBN5, TMEM229B, TBC1D12, ADAMTSL4, ARPC5L, MEF2D, VMAC, YBX1, TMPRSS9, ZBTB6, PIGT, PLD2, GNB3,
MTMR9, ZC3H12A, JUNB, ZNF595, NKD1, ZNF77

Gene set: CFAP418
cilia and flagella associated protein 418 (NCBI Entrez Gene Database, 157657)
